MGS1357 Murine male age12wk tib anterior day21 post glycerol injection v day0 GSE45577
Mus musculus, Enrichr library SysMyo Muscle Gene Sets

Study: GSE45577
Set type: genes differentially expressed in disease samples or models against controls
Resource: http://sys-myo.rhcloud.com/

Up-regulated or higher (212):
Peg3, Tgfbi, C1qc, Scara5, Rnase4, Cyba, Fstl1, Hck, Itpripl2, Rnase6, Arhgap45, Igfbp3, Mfap5, Fndc1, Grn, Cfp, Col5a2, Lamc1, Ctsk, Ms4a6d, Lxn, Sparc, C1ra, Fgfrl1, Tyrobp,
Pltp, C3ar1, Pld3, Fcer1g, Nudt14, Col6a2, Mmp14, Aplnr, Arl6ip5, Cers6, Zc3hav1l, Nt5c, Ctss, Krt18, Itih5, Cd248, Penk, Nckap1l, Sulf2, H2-Aa, Fzd10os, Nrros, Gprc5b, Chst1, Mboat2,
Dusp14, Smarcd2, Pdpn, Aoah, Fbln7, Coxfa4l3, S100a4, Dock2, Rassf7, Ezr, Pcbd1, Dclk1, Slfnlnc, Klf5, Mymx, Col4a1, Fcgr3, Csf1r, Col6a3, Cd53, Arl4c, Col5a3, Thbs3, Tmeff1, Gm17396,
Mpeg1, Tent5a, Mcub, Clec4d, C1qtnf6, Ttc9, Lgi2, S100a13, Sln, Cd34, Shisal1, Ccdc80, Ly86, Cd14, Gsn, H2-Eb1, Agtrap, Ahnak2, Fat1, Cdkn2a, Flot2, Itgb2, Sez6l2, Maged2, Rap1gap2,
Adamts15, Rassf5, Cd276, C1qb, Tnfaip8, Atp2a2, Armh4, Ppic, Hsd3b7, Clec7a, Sla, Lyz2, Cmtm3, Tnfaip8l2, Emb, Mmp2, Col6a1, Gpsm2, Tlcd2, H2-DMa, Loxl2, Cstb, Mymk, Ndrg4, Sfrp2,
Axl, Ncf4, Twist2, Fkbp10, Wfdc17, Basp1, Nrn1, Rrm2, E2f2, Clec4a3, Mmp3, Reep5, Map1lc3a, Nid1, Apoe, Blvrb, Cd52, Abracl, Cd68, Ms4a7, Itgax, Adamts5, Prrg3, Adgre1, Neu2,
Ccl8, Osbpl3, Arsi, Igfbp6, D630024D03Rik, Ccl9, Rbpms2, 9030619P08Rik, Npdc1, Ecm1, Ampd3, Anxa1, Smim3, Ccdc88a, Emilin2, Rnf145, H2-DMb1, C1qa, Arpp21, Colec12, C1s1, Ccl6, Sash3, Cyfip2, Pak1,
Cd74, Mfap2, S100a6, Cd55, Cbr3, Creb3l1, Col4a2, Lcp1, Col5a1, Prss12, Anpep, Itm2a, Calml4, Arhgap30, Cilp, Tspo, Nid2, Zfp385a, Pld4, Laptm5, Ptprc, Col14a1, Adamts2, Zfp579, Col3a1,
Kcne5, Cdk6, Igf2, H2-Ab1, Plxnb2, Gxylt2, Fhit, Tnfaip8l1, Gmfg-ps, Tep1, Fcrl2, Gfpt2
